Transposon-Based Construction Strand-Specific Libraries GSE32307 1
Homo sapiens, Enrichr library RNAseq Automatic GEO Signatures Human

Study: GSE32307
Set type: genes differentially expressed between conditions of a GEO RNA-seq study

Up-regulated or higher (250):
ABRACL, AC009245.3, AC023283.1, AC104534.3, ADM, ALG5, ANP32B, APTX, ARL6IP6, ARPC3, ASF1A, ATP5MJ, ATP6V1D, B2M, BACC1, BCAS2, BLVRA, BOD1, BRIX1, C2orf76, C8orf88, C9orf40, C9orf78, CACYBP, CALM2,
CCDC112, CCDC146, CCDC28A, CCDC34, CDK5, CEBPG, CENPH, CETN2, CETN3, CHAC2, CHMP5, CHPT1, CISD1, CLTA, CMPK1, COMMD6, COX6A1, CTB-102L5.4, CTD-2369P2.12, CXCR5, CYB5B, DNAJC1, DNAJC25-GNG10, DNAJC8, DNLZ,
DSTN, DUT, DYNLRB1, EBAG9, EBNA1BP2, EIF1, EIF2S2, ELOC, ERG28, ETFRF1, ETS2, F8A1, FABP5, FKBP3, FMC1-LUC7L2, FTH1, FTL, GABARAP, GABARAPL2, GCA, GEMIN2, GPATCH4, GPR27, GSTM3, GSTO1,
GTF2B, HAUS1, HES1, HINT1, HINT2, HMGN5, HOXB7, HPF1, HSD17B11, HSP90AB2P, ICA1, ID3, ID4, IFT52, IK, ING2, ITPA, KRT10, KRTAP2-3, KRTCAP2, LEO1, LLFOS-48D6.2, LRRC37A, LUC7L3, LYAR,
MAGOHB, MANF, MAX, MBD4, MED10, MED4, MFAP1, MFF, MICU2, MIS18A, MND1, MPC2, MPHOSPH10, MRFAP1, MRFAP1L1, MRPL18, MRPL20, MRPL44, MRPL47, MRPL52, MRPL55, MRPL58, MRPS31, MRPS35, MT-ND3,
MTFMT, MYL12B, NDUFA6, NDUFA7, NDUFAF2, NDUFAF4, NDUFB11, NDUFB3, NDUFC1, NDUFC2, NPIPA7, NSA2, NUF2, NUS1P1, OLA1, PAIP1, PDCD10, PDF, PDZD11, PEX2, PFDN1, PFDN2, PINX1, PNRC1, POLB,
POLE4, POLR2I, POMP, PPP1R7, PSMA6, PSMC6, RBM17, RBM34, RGS10, RHEB, RMI2, RNASEH2B, RP11-134F2.8, RP11-408P14.1, RP11-423H2.1, RP11-512M8.5, RP11-544M22.13, RP11-641D5.1, RP4-756H11.5, RPL17-C18orf32, RPL22L1, RPL23AP45, RPL24, RPL27, RPL32,
RPL34, RPL35, RPL35A, RPL36AL, RPL37A, RPL38, RPLP2, RPS10-NUDT3, RPS13, RPS15A, RPS20, RPS29, RPS7, RRAGA, RSRC2, RTRAF, S100A10, SAAL1, SAP18, SAP30, SARNP, SBDS, SCLT1, SCNM1, SDHAF1,
SDHAF2, SELENOS, SERF2, SF3B6, SFR1, SH3KBP1, SKP1, SLIRP, SLU7, SMIM11B, SMIM20, SMIM26, SMIM30, SMNDC1, SNRPE, SNW1, SPATS2L, SRSF7, SS18L2, STARD3NL, STMN1, SUB1, SUMO1, SYF2, TALDO1,
TATDN1, TBCA, TCEAL9, THOC7, TIMM9, TM2D2, TMEM14B, TMEM14C, TMSB10, TMSB4X, TPRKB, TRAPPC4, TTC1, TXN, TXNDC12, TXNDC9, UBE2F-SCLY, UBE2V1, UQCR10, UQCRB, UTP11, WBP4, YARS2, ZCRB1, ZNF771

Down-regulated or lower (250):
AARS2, ABCA7, ABCC10, ABCD1, ABHD17AP1, AC005943.2, AC007192.4, AC069542.1, AC114755.7, ADAMTS7, ADCY3, ADGRA2, AEBP1, AGRN, AKT1, AMH, ANAPC2, ANKS1A, AP1B1, AP5B1, ARAP1, ARAP3, ARFGAP1, ARHGEF1, ARHGEF16,
ARHGEF17, ARHGEF34P, ARID1A, ARMC10P1, ARMC5, ASAP3, ATG2A, ATG9A, ATP11A, B4GALT2, BAG6, BCAR1, BRAT1, BUB1B-PAK6, C22orf39, CABIN1, CACFD1, CAPN1, CCDC9B, CDH24, CHPF, CRAMP1, CRIPAK, CSPG4P10, CSPG4P11,
CTAGE9, CUL7, CUL9, DDR1, DDX12P, DDX51, DENND4B, DGAT1, DGCR2, DGKD, DHX30, DNHD1, DVL2, EGLN2, EHMT2, EME2, ERGIC1, ESRP2, FASN, FBN3, FBXL14, FCSK, FGFRL1, FHOD1, FLNC,
FOXP4, GAPDHP40, GMIP, GMPPB, GNAI2, GOLGA2P7, GORASP1, GPR153, GPT2, HCFC1, HDAC10, HDAC6, HELZ2, HERC2P3, HID1, HMGXB3, INPPL1, INTS1, IPO13, ITGB1P1, JMJD7-PLA2G4B, KANSL3, KCNK5, KDM5C, KDM6B,
KLHL17, KLHL18, LARGE2, LCN12, LLGL1, LRP10, LRP4, LRRC14, LRRC75B, LSS, LTBP3, MAN2A2, MAPK7, MAPKBP1, MAST2, MAU2, MC1R, MED22, MIER2, MIGA2, MMP24, MOCS1, MORN1, MST1R, MYO7B,
NAGLU, NAMPTP1, NBEAL2, NCKAP5L, NDST2, NEURL4, NFKB2, NLE1, NOL6, NOTCH3, NPHP4, OBSCN, PALD1, PCNX3, PCYT2, PELP1, PEX5, PGGHG, PIEZO1, PILRB, PKD1P6, PKN3, PLA2G3, PLCD3, PLIN4,
PLXNA1, PLXNA3, PLXNB1, PLXNB2, PLXND1, PNPLA6, POLM, PPP6R1, PPT2, PRDM11, PROB1, PROM2, PTPN23, PTPRF, PTPRU, PVRIG, PWP2, RAB43, RASA4B, RCC1, RHBDF1, RHOT2, RHPN1, RNF123, RNF31,
RP1-241P17.4, RP11-109L13.1, RP11-112J1.1, RP11-1212A22.1, RP11-152F13.13, RP11-196G11.1, RP11-411B6.6, RP11-438J1.1, RP11-490H24.5, RP11-729L2.2, RP4-583P15.15, RPL12P16, RPL18AP3, RPSA2, RTEL1, RUNX3, SARS2, SCAP, SCLY, SEMA4B, SEMA4G, SH3BP1, SHROOM1, SKIC2, SLC12A7,
SLC26A1, SLC26A6, SLC38A7, SLC52A2, SLC7A9, SNX8, SOX13, SPHK2, SPIRE2, SRCAP, SREBF1, SSH3, SSPOP, STPG3, SYDE1, SYMPK, SZT2, TAF1C, TAOK2, TBC1D16, TCAF1P1, TEKTIP1, TEP1, TESK1, TEX14BP,
TMC6, TMEM94, TOM1L2, TRPM4, TSC2, TUBGCP6, USP19, VARS1, VARS2, VPS18, WDR24, WDR6, WDR62, WDR81, WNT9A, XYLT2, ZFTRAF1, ZNF142, ZNF496, ZNF526, ZNF574, ZNF592, ZNF646, ZNF687, ZSWIM8
